Organism: Homo sapiens
Source: Harmonizome dataset LINCS L1000 CMAP Signatures of Differentially Expressed Genes for Small Molecules
Set type: small molecule perturbation
Association: gene-small molecule associations by differential expression of gene following small molecule perturbation
Measurement: gene expression by L1000 assay

Increased expression (28):
1060P11.3, ATF3, BAX, CCN1, CCNG1, CXCL8, DDB2, DHRS2, EEF1A2, EGR2, FAS, FDXR, FOSB, FOSL1, GADD45A, H2BC12, IER5, MAFF, PLK2, PTPRC, PTX3, RPS27L, SEMA3C, SERPINE1, SESN1,
TNFRSF10B, TNIP1, ZMAT3

Decreased expression (4):
CDK1 DDC HES1 NFATC3

Gene list: BRD-K76401790_JNK-IN-5A_A549_24_h_0.04_um
